Organism: Homo sapiens
Source: CM4AI KOLF21J CRISPRi Gene Perturbation Atlas, Harmonizome

Up-regulated genes (415):
REEP4, CDKN1C, LGR6, ENPP1, CBFA2T2, LRTM3, GCC1, SLC8A3, GUCA1B, VSIG1, MAP3K3, CABLES2, MEIOB, PPARGC1A, DMAC2, GPR83, SYCE2, EML5, UNC93B1, SYNGR3, P2RY11, JSRP1, SPATA24, MVK, PDK2,
MRPS17, EPHA8, GCNT7, IFT70A, OTUD6A, PHLDB2, CPNE5, C13orf42, NUAK2, PALB2, RUMY4, NOSIP, ATG4A, SLC13A5, ZNF528, KCNS1, CAPN6, C1QTNF12, S1PR1, FANK1, H2AC15, FNDC9, STAG3, CLNS1A, STARD10,
FAS, MSH2, PLXNA4, INHBC, LSM4, LRCH4, SPDYE16, TERF2IP, SLC22A2, SCUBE2, CPXM1, SLC27A2, KCNK17, ARC, CD247, STK3, TRAF4, MGRN1, THEM6, ADH4, GABRP, SIGLEC10, CLPSL2, ZDHHC13, HARBI1,
FN3KRP, FUCA1, TNNC2, STPG4, TFF2, CFAP90, SKAP1, SLC25A35, ZNF646, TRIL, PLET1, INPP5J, LYPD3, FBXO5, PPFIA4, TYRO3, CAMKV, SNRNP35, FAM76B, LOXL1, RPS15A, AHSP, DPP7, SLC16A13, ZBTB7A,
ACSL6, WWC1, CFAP141, PKP1, GALNT4, TCL1A, NUTM2E, SPRING1, SOCS7, CLDN1, ADAMTSL3, NTF3, CLDN23, CXCL3, H4C13, CDC42BPA, SPRYD3, SLC25A31, PNMA8A, KCTD16, SMN2, HCN3, LINC02798, CSTPP1, CCDC22,
GPA33, TMEM106A, ADGRG5, PRSS48, PRRT1, SLC16A11, SMURF2, CLDN18, SLIT1, CYB561D2, PPP2R5B, ZNF263, BCORL1, CDH12, GPRASP1, FOXO3B, MMD2, PROZ, SGK1, PDF, TUBG2, COX18, THAP7, RENBP, SRXN1,
TP53INP1, PKIA, BRINP2, TNFAIP2, PROM2, PFKM, KCNAB3, REEP2, MSC, NPIPB6, GTF2IRD2B, EFCAB12, C2orf92, PCDHGA10, SPMIP6, SLC23A1, PTMS, TMEM79, ZNF501, NDRG2, FOXO6, ZKSCAN2, REEP1, ABCA2, PYGM,
CER1, NPIPB2, NRP1, TBK1, PIGO, CTBS, ZFYVE1, SERPINB4, NLRC5, CPZ, AQP4, TINCR, GMFG, LMBRD2, SLC5A8, CHD1L, FOXL2NB, CD226, CD300LF, LRRD1, SNX8, PSPN, ZNF441, KIF26B, DHDH,
TASP1, SLC9A1, MAFA, STAC2, HAPLN1, RBM4, TAS2R20, NPAP1, EGFR, TAF9, PLLP, ZFP2, NDUFA6, ZFYVE26, RFT1, PPP1R3D, SLFN12, MMP25, KRTDAP, SEMA6D, C16orf54, ZNF337, NEMP2, WDR12, KCNJ11,
MAN2B2, MRPS25, FLACC1, TCF24, PRRT3, PFKFB1, NCBP2, TSPAN19, SPATA21, S1PR5, LIN7B, MBNL3, PPFIBP2, GABARAP, NOMO2, RGL4, MMP11, AMIGO1, SOCS6, KLHL15, SAP18, ICAM3, GOLT1A, BAP1, KCNH5,
TMPRSS7, EFCAB5, GRM5, CCDC51, C19orf18, KCNH2, CASP2, CYP4B1, LILRB3, PSMD5, AOPEP, TMEM62, BACH1, SLC25A48, MFNG, SETD7, ENPP4, CRB2, OLFML2B, THAP10, BCS1L, IL10RB, CHTOP, EMP3, AOX1,
BMP2, H2AC21, CCL2, PVALEF, CIST1, ALLC, B9D2, PZP, FOSL1, RBM48, WASHC1, RGPD2, GINM1, CUL4A, ARSJ, PRDM15, GUCY1A1, PCDHGA11, MYRIP, EYA3, CYP1B1, H1-4, RAPGEF6, H6PD, DLG5,
GABRA2, STON2, FFAR4, WASHC3, ZNF35, PLA2R1, IQUB, CHCT1, ACTR2, ADCY10, GNG4, PPP2R3A, SMARCD3, CDKN1A, IL1RAPL1, PAQR7, FGFR3, SAXO1, LY6G5B, BAIAP2L2, MAP10, TNFSF4, LCP1, LIAT1, KTN1,
PRELID3A, WSCD2, GTF2IRD2, VSTM4, BEST1, HNF4G, VWCE, CMTM1, CKMT1B, MICALL2, EPHA3, DCX, COX6B2, DDR2, SLC46A3, GTPBP1, FHL1, ZKSCAN8, NABP1, LTA4H, C4orf33, PMS1, RPL24, TMEM45A, TWIST1,
ERMAP, PDE6G, ORAI3, ATXN7L2, STARD8, FTCD, CYRIA, CORIN, MLLT6, MYO3B, P2RY8, SNU13, MAP4K1, CRNKL1, WDR3, UBQLN2, RIPOR1, H4C11, DYNLT5, CNNM3, ZBED4, AMBRA1, EGR1, ANAPC16, ZNF410,
DGKQ, CNRIP1, CATIP, ACTMAP, LDHD, NPIPB11, PCDHB3, PTAR1, OTOG, IQSEC3, CLVS2, ARMC3, SPIN4, ELMO2, ODAD1, SFT2D2, OR1F1, ADSS1, HCCS, SPN, NUTM2G, KANK4, EPAS1, GNAT2, SUPT5H,
NDUFAF7, C11orf16, ZDHHC7, FXYD3, SNCB, SLC4A3, NELL1, CCDC159, EZR, SLFN5, ARHGAP30, HUS1, GFRA1, BMF, GREM2

Silenced gene: ABT1
